Organism: Homo sapiens
Source: Enrichr library LINCS L1000 Chem Pert
Set type: genes differentially expressed after treatment with a drug or compound
Resource: https://clue.io/

Up-regulated or higher (66):
- ABHD4 (abhydrolase domain containing 4, N-acyl phospholipase B)
- ARHGEF40 (Rho guanine nucleotide exchange factor 40)
- ARID4B (AT-rich interaction domain 4B)
- ARID5B (AT-rich interaction domain 5B)
- ASPN (asporin)
- ATF3 (activating transcription factor 3)
- BRD2 (bromodomain containing 2)
- C1QTNF3 (C1q and TNF related 3)
- CCL20 (C-C motif chemokine ligand 20)
- CDKN1B (cyclin dependent kinase inhibitor 1B)
- CDKN1C (cyclin dependent kinase inhibitor 1C)
- CEBPD (CCAAT enhancer binding protein delta)
- CLEC2B (C-type lectin domain family 2 member B)
- COMP (cartilage oligomeric matrix protein)
- DEPP1 (DEPP autophagy regulator 1)
- DMD (dystrophin)
- EFNA1 (ephrin A1)
- ERBB3 (erb-b2 receptor tyrosine kinase 3)
- FGG (fibrinogen gamma chain)
- FMOD (fibromodulin)
- FN1 (fibronectin 1)
- FOXO4 (forkhead box O4)
- GABARAPL1 (GABA type A receptor associated protein like 1)
- GADD45B (growth arrest and DNA damage inducible beta)
- GPX7 (glutathione peroxidase 7)
- HBP1 (HMG-box transcription factor 1)
- HOXA10 (homeobox A10)
- HSD17B11 (hydroxysteroid 17-beta dehydrogenase 11)
- IFI27 (interferon alpha inducible protein 27)
- IFI6 (interferon alpha inducible protein 6)
- IGF2BP3 (insulin like growth factor 2 mRNA binding protein 3)
- KDM3A (lysine demethylase 3A)
- KIF14 (kinesin family member 14)
- LAMB1 (laminin subunit beta 1)
- LEFTY1 (left-right determination factor 1)
- LGR5 (leucine rich repeat containing G protein-coupled receptor 5)
- LOC220594
- LRRN3 (leucine rich repeat neuronal 3)
- MSX1 (msh homeobox 1)
- MT1F (metallothionein 1F)
- NCOA2 (nuclear receptor coactivator 2)
- PDGFD (platelet derived growth factor D)
- PDGFRL (platelet derived growth factor receptor like)
- PDIA5 (protein disulfide isomerase family A member 5)
- PIK3IP1 (phosphoinositide-3-kinase interacting protein 1)
- PMAIP1 (phorbol-12-myristate-13-acetate-induced protein 1)
- PRAME (PRAME nuclear receptor transcriptional regulator)
- PROM1 (prominin 1)
- RELN (reelin)
- SCGB2A1 (secretoglobin family 2A member 1)
- SDCBP (syndecan binding protein)
- SELENOP (selenoprotein P)
- SERPINA3 (serpin family A member 3)
- SERPING1 (serpin family G member 1)
- SFRP4 (secreted frizzled related protein 4)
- SGCB (sarcoglycan beta)
- SLC1A1 (solute carrier family 1 member 1)
- SYBU (syntabulin)
- TOP2A (DNA topoisomerase II alpha)
- TSC22D3 (TSC22 domain family member 3)
- UCHL1 (ubiquitin C-terminal hydrolase L1)
- VCAN (versican)
- VNN1 (vanin 1)
- VTCN1 (V-set domain containing T cell activation inhibitor 1)
- ZNF292 (zinc finger protein 292)
- ZW10 (zw10 kinetochore protein)

Down-regulated or lower (52):
EPHA2, SERPINB1, CDC25A, PLAC8, SFN, TACSTD2, KRT13, RRS1, PBX1, SPRR1A, PLAAT3, LTF, CLCA4, CA2, RPP38, CRYBG1, S100A6, TFAP2A, PMP22, ALDH7A1, BASP1, CLCA2, JAG1, NIBAN1, AKAP12,
OLFM4, HHEX, DUSP5, MRPS2, MAT2A, TLCD3A, WNT5A, CLIC3, F3, CSTA, PHLDA2, NXT1, PNP, IGKV1-5, DUSP4, SUB1, DNAJB1, CXCL13, AQP3, TCFL5, CRISP3, PDE4B, CCNE2, S100P, CSF2RB,
FOSL1, FGFR3

Set: LJP005 BT20 3H-torin-2-0.37
